Organism: Homo sapiens
Source: Harmonizome dataset NIBR DRUG-seq U2OS MoA Box Gene Expression Profiles
Set type: drug perturbation
Association: gene-drug perturbation associations by differential expression of gene following drug perturbation
Measurement: gene expression by RNA-seq

Increased expression (19):
- MYL6 (myosin light chain 6)
- SERTAD1 (SERTA domain containing 1)
- RPS28 (ribosomal protein S28)
- MYL2 (myosin light chain 2)
- SPCS1 (signal peptidase complex subunit 1)
- THOC6 (THO complex subunit 6)
- MTHFD1 (methylenetetrahydrofolate dehydrogenase, cyclohydrolase and formyltetrahydrofolate synthetase 1)
- VAPA (VAMP associated protein A)
- RPS18 (ribosomal protein S18)
- RPS16 (ribosomal protein S16)
- RPL37 (ribosomal protein L37)
- APRT (adenine phosphoribosyltransferase)
- RRP9 (ribosomal RNA processing 9, U3 small nucleolar RNA binding protein)
- PLEC (plectin)
- LSM7 (LSM7 homolog, U6 small nuclear RNA and mRNA degradation associated)
- PSMD12 (proteasome 26S subunit, non-ATPase 12)
- GMNN (geminin DNA replication inhibitor)
- FBXW5 (F-box and WD repeat domain containing 5)
- STEAP3 (STEAP3 metalloreductase)

Decreased expression (8):
DUSP18 JPT1 TBL1XR1 TOB2 SYT12 SNX18 UQCRHL MYO18A

Gene set: BC-52-WF67_0.1uM
Dose=0.1uM, Proglumide, CCK2 (CCKB/Gastrin) Antagonists targeting CCKBR (Novartis, 4922)
Link: https://pubchem.ncbi.nlm.nih.gov/compound/4922
